Gene set: LJP006 BT20 3H-BI-2536-0.37
Species: Homo sapiens
Database: Enrichr library LINCS L1000 Chem Pert
Set type: genes differentially expressed after treatment with a drug or compound
Resource: https://clue.io/

Up-regulated or higher (43):
- CDH1 (cadherin 1)
- CXCL9 (C-X-C motif chemokine ligand 9)
- DHX29 (DExH-box helicase 29)
- SULF1 (sulfatase 1)
- WIF1 (Wnt inhibitory factor 1)
- STOM (stomatin)
- LIMS1 (LIM zinc finger domain containing 1)
- H2BC21 (H2B clustered histone 21)
- SLC39A8 (solute carrier family 39 member 8)
- ALDH1A1 (aldehyde dehydrogenase 1 family member A1)
- H3C10 (H3 clustered histone 10)
- H1-2 (H1.2 linker histone, cluster member)
- ID2 (inhibitor of DNA binding 2)
- ZDHHC6 (zDHHC palmitoyltransferase 6)
- FKBP14 (FKBP prolyl isomerase 14)
- IRF4 (interferon regulatory factor 4)
- ANOS1 (anosmin 1)
- RPS11 (ribosomal protein S11)
- LOC100505650
- GSTM3 (glutathione S-transferase mu 3)
- DMTF1 (cyclin D binding myb like transcription factor 1)
- NEBL (nebulette)
- ADIRF (adipogenesis regulatory factor)
- SPINT2 (serine peptidase inhibitor, Kunitz type 2)
- RPL37A (ribosomal protein L37a)
- CDKN1A (cyclin dependent kinase inhibitor 1A)
- CSGALNACT1 (chondroitin sulfate N-acetylgalactosaminyltransferase 1)
- ATP6V0E1 (ATPase H+ transporting V0 subunit e1)
- MGP (matrix Gla protein)
- EGR1 (early growth response 1)
- CD24 (CD24 molecule)
- VIM (vimentin)
- LSR (lipolysis stimulated lipoprotein receptor)
- AIM2 (absent in melanoma 2)
- FN1 (fibronectin 1)
- IDO1 (indoleamine 2,3-dioxygenase 1)
- TIAM1 (TIAM Rac1 associated GEF 1)
- SOX9 (SRY-box transcription factor 9)
- GPNMB (glycoprotein nmb)
- CXCL11 (C-X-C motif chemokine ligand 11)
- FBP1 (fructose-bisphosphatase 1)
- SAT1 (spermidine/spermine N1-acetyltransferase 1)
- COL5A2 (collagen type V alpha 2 chain)

Down-regulated or lower (20):
- MGLL (monoglyceride lipase)
- G0S2 (G0/G1 switch 2)
- SFRP1 (secreted frizzled related protein 1)
- IGHD (immunoglobulin heavy constant delta)
- TFPI2 (tissue factor pathway inhibitor 2)
- MFAP4 (microfibril associated protein 4)
- ISG15 (ISG15 ubiquitin like modifier)
- SNAP25 (synaptosome associated protein 25)
- IRS2 (insulin receptor substrate 2)
- COG2 (component of oligomeric golgi complex 2)
- CILP (cartilage intermediate layer protein)
- HES1 (hes family bHLH transcription factor 1)
- NRIP1 (nuclear receptor interacting protein 1)
- ALDH1A3 (aldehyde dehydrogenase 1 family member A3)
- ZBTB18 (zinc finger and BTB domain containing 18)
- LRIG1 (leucine rich repeats and immunoglobulin like domains 1)
- NKX2-2 (NK2 homeobox 2)
- MX1 (MX dynamin like GTPase 1)
- FGFR2 (fibroblast growth factor receptor 2)
- TFF3 (trefoil factor 3)
